Organism: Homo sapiens
Source: Harmonizome dataset CMAP Signatures of Differentially Expressed Genes for Small Molecules
Set type: small molecule perturbation
Association: gene-small molecule associations by differential expression of gene following small molecule perturbation
Measurement: gene expression by microarray

Increased expression (98):
- A4GNT (alpha-1,4-N-acetylglucosaminyltransferase)
- ALOXE3 (arachidonate epidermal lipoxygenase 3)
- APOH (apolipoprotein H)
- ATP11A (ATPase phospholipid transporting 11A)
- AURKA (aurora kinase A)
- B3GNT4 (UDP-GlcNAc:betaGal beta-1,3-N-acetylglucosaminyltransferase 4)
- B9D1 (B9 domain containing 1)
- BCL11A (BCL11 transcription factor A)
- BCL2 (BCL2 apoptosis regulator)
- BTG2 (BTG anti-proliferation factor 2)
- CACNA1I (calcium voltage-gated channel subunit alpha1 I)
- CAMSAP1 (calmodulin regulated spectrin associated protein 1)
- CCDC85B (coiled-coil domain containing 85B)
- CDC14B (cell division cycle 14B)
- CEACAM4 (CEA cell adhesion molecule 4)
- CHGA (chromogranin A)
- CIITA (class II major histocompatibility complex transactivator)
- CLCN6 (Cl-/H+ antiporter 6)
- CLDN8 (claudin 8)
- COL4A6 (collagen type IV alpha 6 chain)
- CREBZF (CREB/ATF bZIP transcription factor)
- CST5 (cystatin D)
- CYP2C9 (cytochrome P450 family 2 subfamily C member 9)
- DCN (decorin)
- DCT (dopachrome tautomerase)
- DICER1 (dicer 1, ribonuclease III)
- EFR3B (EFR3 homolog B)
- EPM2A (EPM2A glucan phosphatase, laforin)
- EREG (epiregulin)
- FEZ1 (fasciculation and elongation protein zeta 1)
- FRMD4B (FERM domain containing 4B)
- GAS7 (growth arrest specific 7)
- GRIP2 (glutamate receptor interacting protein 2)
- GYG2 (glycogenin 2)
- HBB (hemoglobin subunit beta)
- HEATR6 (HEAT repeat containing 6)
- HOXA1 (homeobox A1)
- ICAM2 (intercellular adhesion molecule 2)
- IFNA16 (interferon alpha 16)
- IGHM (immunoglobulin heavy constant mu)
- IL1RN (interleukin 1 receptor antagonist)
- INA (internexin neuronal intermediate filament protein alpha)
- INHBE (inhibin subunit beta E)
- JPH3 (junctophilin 3)
- KCNAB1 (potassium voltage-gated channel subfamily A regulatory beta subunit 1)
- KCNJ9 (potassium inwardly rectifying channel subfamily J member 9)
- KCNS1 (potassium voltage-gated channel modifier subfamily S member 1)
- KIR2DS1 (killer cell immunoglobulin like receptor, two Ig domains and short cytoplasmic tail 1)
- LRCH1 (leucine rich repeats and calponin homology domain containing 1)
- MAGEA12 (MAGE family member A12)
- MAGEA5P (MAGE family member A5, pseudogene)
- MIA2 (MIA SH3 domain ER export factor 2)
- MYH14 (myosin heavy chain 14)
- MYL3 (myosin light chain 3)
- MYOZ3 (myozenin 3)
- NFASC (neurofascin)
- NR1I2 (nuclear receptor subfamily 1 group I member 2)
- OSBPL10 (oxysterol binding protein like 10)
- PAQR5 (progestin and adipoQ receptor family member 5)
- PCDH11Y (protocadherin 11 Y-linked)
- PCDH17 (protocadherin 17)
- PCDHA5 (protocadherin alpha 5)
- PDCD2 (programmed cell death 2)
- PDGFA (platelet derived growth factor subunit A)
- PFKFB4 (6-phosphofructo-2-kinase/fructose-2,6-biphosphatase 4)
- PKP4 (plakophilin 4)
- PLCB1 (phospholipase C beta 1)
- PLCH2 (phospholipase C eta 2)
- PLEK (pleckstrin)
- PTBP3 (polypyrimidine tract binding protein 3)
- PTPRN2 (protein tyrosine phosphatase receptor type N2)
- RAPGEF4 (Rap guanine nucleotide exchange factor 4)
- RBFOX2 (RNA binding fox-1 homolog 2)
- SAA4 (serum amyloid A4, constitutive)
- SARM1 (sterile alpha and TIR motif containing 1)
- SCGB1A1 (secretoglobin family 1A member 1)
- SLC10A1 (solute carrier family 10 member 1)
- SLC46A3 (solute carrier family 46 member 3)
- SMO (smoothened, frizzled class receptor)
- SNTB1 (syntrophin beta 1)
- SRGAP3 (SLIT-ROBO Rho GTPase activating protein 3)
- SUGP1 (SURP and G-patch domain containing 1)
- SYNJ2 (synaptojanin 2)
- SYT17 (synaptotagmin 17)
- TCF20 (transcription factor 20)
- TGM2 (transglutaminase 2)
- TLR1 (toll like receptor 1)
- TNFRSF10C (TNF receptor superfamily member 10c)
- TNFRSF13B (TNF receptor superfamily member 13B)
- TNS1 (tensin 1)
- TRADD (TNFRSF1A associated via death domain)
- ZBTB7A (zinc finger and BTB domain containing 7A)
- ZC3H13 (zinc finger CCCH-type containing 13)
- ZER1 (zyg-11 related cell cycle regulator)
- ZNF219 (zinc finger protein 219)
- ZNF407 (zinc finger protein 407)
- ZNF484 (zinc finger protein 484)
- ZNF609 (zinc finger protein 609)

Decreased expression (99):
- ABCB8 (ATP binding cassette subfamily B member 8)
- ADAM2 (ADAM metallopeptidase domain 2)
- ADGRB2 (adhesion G protein-coupled receptor B2)
- ALG12 (ALG12 alpha-1,6-mannosyltransferase)
- ALOX12 (arachidonate 12-lipoxygenase, 12S type)
- ANXA2P3 (annexin A2 pseudogene 3)
- ARHGEF16 (Rho guanine nucleotide exchange factor 16)
- ASPSCR1 (ASPSCR1 tether for SLC2A4, UBX domain containing)
- BICRA (BRD4 interacting chromatin remodeling complex associated protein)
- BMERB1 (bMERB domain containing 1)
- BTF3P12 (basic transcription factor 3 pseudogene 12)
- C22orf46P (chromosome 22 open reading frame 46, pseudogene)
- CBX8 (chromobox 8)
- CCL2 (C-C motif chemokine ligand 2)
- CD68 (CD68 molecule)
- CDHR2 (cadherin related family member 2)
- CENPO (centromere protein O)
- CES3 (carboxylesterase 3)
- CLDN1 (claudin 1)
- CLDN15 (claudin 15)
- CNOT3 (CCR4-NOT transcription complex subunit 3)
- CXCL3 (C-X-C motif chemokine ligand 3)
- DBF4B (DBF4B-CDC7 kinase regulatory subunit)
- DSPP (dentin sialophosphoprotein)
- EEF2KMT (eukaryotic elongation factor 2 lysine methyltransferase)
- ENTPD5 (ectonucleoside triphosphate diphosphohydrolase 5)
- EYA3 (EYA transcriptional coactivator and phosphatase 3)
- FAM53B (family with sequence similarity 53 member B)
- FARP2 (FERM, ARH/RhoGEF and pleckstrin domain protein 2)
- FBRS (fibrosin)
- FBXL15 (F-box and leucine rich repeat protein 15)
- GABRP (gamma-aminobutyric acid type A receptor subunit pi)
- GRAMD1C (GRAM domain containing 1C)
- GRINA (glutamate ionotropic receptor NMDA type subunit associated protein 1)
- HAMP (hepcidin antimicrobial peptide)
- HPS6 (HPS6 biogenesis of lysosomal organelles complex 2 subunit 3)
- IFI44L (interferon induced protein 44 like)
- IL2 (interleukin 2)
- INTS11 (integrator complex subunit 11)
- IRF2BP1 (interferon regulatory factor 2 binding protein 1)
- KANSL3 (KAT8 regulatory NSL complex subunit 3)
- KCTD17 (potassium channel tetramerization domain containing 17)
- KLF13 (KLF transcription factor 13)
- LLPH (LLP homolog, long-term synaptic facilitation factor)
- LPAR4 (lysophosphatidic acid receptor 4)
- LRFN3 (leucine rich repeat and fibronectin type III domain containing 3)
- LRRC37A3 (leucine rich repeat containing 37 member A3)
- LRRC37A4P (leucine rich repeat containing 37 member A4, pseudogene)
- LY6E (lymphocyte antigen 6 family member E)
- MAP4K2 (mitogen-activated protein kinase kinase kinase kinase 2)
- MBL1P (mannose binding lectin 1, pseudogene)
- MBTPS2 (membrane bound transcription factor peptidase, site 2)
- MMP13 (matrix metallopeptidase 13)
- MTSS2 (MTSS I-BAR domain containing 2)
- MYO15A (myosin XVA)
- NOTCH4 (notch receptor 4)
- NPIPB3 (nuclear pore complex interacting protein family member B3)
- NT5DC3 (5'-nucleotidase domain containing 3)
- NXPH4 (neurexophilin 4)
- OR2F1 (olfactory receptor family 2 subfamily F member 1)
- OSBP2 (oxysterol binding protein 2)
- PALM (paralemmin)
- PDE6C (phosphodiesterase 6C)
- PITPNM1 (phosphatidylinositol transfer protein membrane associated 1)
- PLBD1 (phospholipase B domain containing 1)
- PLXNA3 (plexin A3)
- PPDPF (pancreatic progenitor cell differentiation and proliferation factor)
- PRM2 (protamine 2)
- RNF125 (ring finger protein 125)
- RNPEPL1 (arginyl aminopeptidase like 1)
- SCARA3 (scavenger receptor class A member 3)
- SLC16A6 (solute carrier family 16 member 6)
- SLC5A2 (solute carrier family 5 member 2)
- SLC9A2 (solute carrier family 9 member A2)
- SOX12 (SRY-box transcription factor 12)
- SSBP3 (single stranded DNA binding protein 3)
- ST3GAL5 (ST3 beta-galactoside alpha-2,3-sialyltransferase 5)
- STAG3 (STAG3 cohesin complex component)
- STEAP4 (STEAP4 metalloreductase)
- STK25 (serine/threonine kinase 25)
- SULT1B1 (sulfotransferase family 1B member 1)
- TBC1D17 (TBC1 domain family member 17)
- TBC1D22B (TBC1 domain family member 22B)
- TESPA1 (thymocyte expressed, positive selection associated 1)
- TEX15 (testis expressed 15, meiosis and synapsis associated)
- TNFSF12 (TNF superfamily member 12)
- TPRA1 (transmembrane protein adipocyte associated 1)
- TRIM21 (tripartite motif containing 21)
- TRMT9B (tRNA methyltransferase 9B (putative))
- TRMU (tRNA mitochondrial 2-thiouridylase)
- UNC119 (unc-119 lipid binding chaperone)
- VPS35L (VPS35 endosomal protein sorting factor like)
- VWA1 (von Willebrand factor A domain containing 1)
- XAB2 (XPA binding protein 2)
- XRCC3 (X-ray repair cross complementing 3)
- YOD1 (YOD1 deubiquitinase)
- ZNF276 (zinc finger protein 276)
- ZNF667 (zinc finger protein 667)
- ZYX (zyxin)

Gene set: carcinine-4225
